# AA-47-BS40_10uM

Organism: Homo sapiens
Source: Harmonizome dataset NIBR DRUG-seq U2OS MoA Box Gene Expression Profiles
Set type: drug perturbation
Association: gene-drug perturbation associations by differential expression of gene following drug perturbation
Measurement: gene expression by RNA-seq

Dose=10uM, Zardaverine, Phosphodiesterase IV Inhibitors;Phosphodiesterase III Inhibitors targeting PDE3A, PDE3B (Novartis, 5723)

Increased expression (5):
GAPDH, RHOG, LBHD1, NDUFS8, RBM3

Link: https://pubchem.ncbi.nlm.nih.gov/compound/5723
